CPC019 HT29 6H-BRD-K07005393-10.0
Homo sapiens, Enrichr library LINCS L1000 Chem Pert

Set type: genes differentially expressed after treatment with a drug or compound
Resource: https://clue.io/

Up-regulated or higher (12):
CR2, CA12, PTK2B, ABL1, AK2, ARHGAP28, BATF, ADCY9, NOTCH1, GPD2, ADAMTS7, CD44

Down-regulated or lower (9):
RAI14, AHCYL2, IL17RB, AKAP17A, COLGALT2, DPT, ALDH4A1, BDH2, PTPN21
